Organism: Homo sapiens
Source: Enrichr library RNAseq Automatic GEO Signatures Human
Set type: genes differentially expressed between conditions of a GEO RNA-seq study

Up-regulated or higher (250):
CAPN15, VANGL1, DMRT3, UQCC5, KCNH5, SERTAD4, H2AC25, CA12, TBKBP1, DUSP8, JUND, ACTB, NPTX1, SMPD1, MAGEA11, RTL8A, PRKCSH, SEMA3E, ADAMTS1, HSPA1B, TBC1D24, ZNF703, EPHA3, VAC14, MAFK,
VCAN, FOXB1, MCIDAS, CIC, CEND1, ADAM19, HSPB8, NCS1, SDC1, ASPNAT, NME3, MAPRE3, MAP2, GNA11, NEFL, SLC35F1, TSC2, TOLLIP, CLCN4, SLC36A1, AGGF1P2, GPC1, SNX15, TRIB1, WIZ,
SYT11, NECTIN1, HSPB1, COL25A1, SCLY, SLC7A1, RP4-583P15.15, DPP9, LMF2, PARM1, GPSM1, NUP210, ATP13A2, ZNF362, SMOC1, ACTBL2, SMARCA4, SZRD1, MAP6, TIGD5, PIP5K1C, PRSS23, PRKAR1B, HIP1R, LGALS3BP,
RAB36, ANKRD52, MLST8, PNMA1, PPARD, ENC1, TIMP3, EMC10, RNF44, SH3RF3, MYC, DDA1, SLC25A22, RP5-862P8.2, TSC22D3, AP2A1, SLC8A1, FAT3, PGAP4, RP11-475I24.9, GATAD2A, PLPPR2, TNFRSF21, SEMA3C, KLF11,
CREB5, HRK, HHIP, NF2, GTPBP6, DTNA, SYBU, SUSD5, TMEM201, SLC38A12, PCDH10, BCL9L, RPLP1, PRRC2B, PLCD3, NDST1, SAMD4B, CCDC86, FCGR2A, REXO1, EPHA8, PRMT2IP, ATP6V0C, EYA1, BCKDHA,
GPI, CDHR1, DPYSL2, RARA, ZNF598, CH507-9B2.4, CLEC11A, UHRF1, SOX4, ENTREP2, CCDC124, RAVER1, SLC7A5, BMP6, JOSD2, NKX1-2, HSF1, TNFRSF12A, BCL2L12, PKDCC, MAML1, MT2A, BICD2, SIPA1L3, PIK3R2,
CC2D1A, VIM, NOTCH1, ATP5F1D, TCIM, FOXF2, JUN, KLF16, FHL1, SLC19A1, CELF2, EPHA4, PAK4, CNOT12, PRAG1, ENTREP3, DHX37, SYTL5, NACC2, WDR13, DGKI, NACC1, RP11-424C20.2, SCAND1, SPATC1L,
DOK3, CMTM3, TTBK1, DPYSL5, FASN, MBOAT1, TTLL12, SPON1, DPM3, SPC24, COL14A1, SEC16A, SLC29A1, FOXK1, RASL10B, BOLA2, NRXN2, CLSTN2, RPL22L1, FOXRED2, CCDC85A, SRM, ATP6V0E2, CMTR2, KIF1A,
DERL3, AMDHD2, TENM1, H2BC12L, CHCHD10, CLU, TRPC4, NELFA, SH3GL1, HSD17B10, CAV1, FOXK2, LARGE2, ARHGDIA, CPTP, ALDH16A1, IGFBP5, KRTAP19-1, GLIS2, PCSK1N, PRR12, RHBDF2, RPTOR, SCAMP3, SPOCK2,
CYB5R3, SMPX, NPDC1, TTYH3, TMED4, CACNG4, RTL8C, TSHZ3, THBS2, SYNGR3, FGFRL1, SCN2A, CHERP, DNAAF5, ICAM5, PLXNA2, TSPYL4, DYNLRB1, RHOB, ZC3HAV1L, CCND2, CARM1, CORO2B, TNC, RTL8B

Down-regulated or lower (250):
NRN1, CCDC34, ZNF567, CA2, RGPD6, KIF14, FAM114A2, TPR, ANKMY2, FRRS1, KIF11, NEK10, CYP26A1, PPIL4, TOPORS, CENPE, MGAT4A, TBC1D31, CFAP36, AASDH, SWAP70, RPGR, AGTPBP1, ZNF221, TRAPPC11,
USP28, PRKCB, BRINP3, HMMR, CWF19L2, FAM229B, MORF4L2, ELL2, PRR11, IFT74, SLTM, BEX5, TACC1, DNAI3, ZNF84, ZNF613, ATP7A, ZNF251, NES, NDUFAF1, PRIM1, ANLN, MFAP3, NEK2, AMZ2P1,
COIL, CDCA2, KTN1, TDRD3, ZNF146, CEP295, ARID4B, SPTLC1, ARFGAP3, ZNF256, AC004381.6, NUCB2, ZNF184, ZNF608, SERPINI1, ZNF468, PABPN1, HBP1, HTATSF1, CFAP70, LARP7, SECISBP2, SMARCA1, ZNF45, PTS,
VEZT, F8, OBI1, MYH15, WDHD1, LARS1, PDK3, ZNF699, SYTL2, ZNF226, CMYA5, ZNF28, IFNGR1, ZNF189, UQCRB, POLN, NUDT7, LTV1, ZNF114, NDNF, CLCN5, FAM114A1, HOXA9, AGO4, NUF2,
MNAT1, ADGRG6, ACAT1, SRR, SPTY2D1, ZNF724, ZNF816, CCDC43, YPEL2, HMGN5, HMGB3, RBBP8, PRPF18, KIF15, TMEM237, SMC2, HMG20A, APOLD1, HMGB1P5, CENPF, ETFDH, BUB1, TDRD7, DSN1, ZNF845,
ZNF268, PHF3, CEP63, GPSM2, SPDL1, PIK3R3, NRBF2, CENPI, HPS5, RIGI, MCFD2, AC013461.1, AASS, ALDH1A1, GRAMD1C, SMIM14, PDK4, SF3B1, AJUBA, LACC1, NEMF, ZYG11A, IQGAP2, STRBP, NDC80,
CCDC62, ARHGAP18, RC3H2, EPS8, ZNF223, SEPSECS, TENT5A, SPA17, ZNF235, ETV1, HERC5, TAX1BP1, CCNE2, ERAP2, MYL12A, SNX2, PWWP3B, ARHGEF12, CCNB1, SMC3, CCT4, TM7SF3, GOLGA4, NUSAP1, IFIT1,
DZIP3, ZNF227, ZNF799, ZNF420, SENP2, TOP2A, NCAPG, KNTC1, PNPLA8, PBK, RGPD8, AURKA, MOCS2, TEX14, CTSV, DNTTIP2, MRPL39, CLGN, PRMT9, ZNF180, ZNF204P, IFIH1, ZNF627, SNX25, KRCC1,
ZNF140, GPBP1, SLC2A12, SUPT16H, ARHGAP12, FANCD2, KATNA1, KIF5B, RP11-162G10.1, ZNF761, ATP6V1D, YPEL5, ZNF230, ZNF605, SRGN, RBBP7, ACTRT3, POLR3GL, STIL, PHAX, BBOF1, SPAG9, CNTRL, ATAD2, SLFN5,
ERCC6L, GTF2IP4, VWA5A, SARNP, ACADSB, NEMP1, USH1C, STMN2, ARHGAP19, ZNF224, RNF168, KNL1, CEP120, RP11-159D12.5, DLGAP5, CCAR1, GFM2, USP47, SELENOP, CDC25C, DEMA1, USO1, EHBP1L1, ZNF549, MASTL

Gene list: Rreb1 Noonan-Like Rasopathy Epigentic GSE151417 1
Study: GSE151417
